Organism: Homo sapiens
Source: Harmonizome dataset NIBR DRUG-seq U2OS MoA Box Gene Expression Profiles
Set type: drug perturbation
Association: gene-drug perturbation associations by differential expression of gene following drug perturbation
Measurement: gene expression by RNA-seq

Increased expression (9):
CCT7, PLAC8, NONO, FRMD3, VPS28, DAD1, RNF138, EIF5AL1, TUBG1

Gene set: CB-93-YZ07_0.1uM
Dose=0.1uM, Sdz-mld-987, TLR8 Receptor Agonists;FKBP12 gene modulator;Calcineurin inhibitor;TLR7 Receptor Agonists targeting PPP3CA, PPP3CB, PPP3CC, PPP3R1, PPP3R2 (Novartis, 6918516)
Link: https://pubchem.ncbi.nlm.nih.gov/compound/6918516
